Gene list: ALG8
Organism: Homo sapiens
Source: Harmonizome dataset CM4AI KOLF21J CRISPRi Gene Perturbation Atlas
Set type: gene perturbation
Association: gene-gene perturbation associations by differential expression of gene A following perturbation of gene B
Measurement: gene expression by RNA-seq
ALG8, alpha-1,3-glucosyltransferase. This gene encodes a member of the ALG6/ALG8 glucosyltransferase family. The encoded protein catalyzes the addition of the second glucose residue to the lipid-linked oligosaccharide precursor for N-linked glycosylation of proteins. Mutations in this gene have been associated with congenital disorder of glycosylation type Ih (CDG-Ih). Alternatively spliced transcript variants encoding different isoforms have been identified. [provided by RefSeq, Jul 2008] (NCBI Entrez Gene Database, 79053)

Increased expression (232):
CD22 OPN1SW RHCE BCL2L10 SVEP1 STAB2 COL11A2 OLIG1 CCR6 C10orf90 CARD9 CACNG2 MS4A4E PDZRN4 ATG9B ACTA2 LOXHD1 PLIN4 KLHL34 P2RY2 KCNK9 SOX21 CFAP299 BAIAP3 HRH4
TTLL2 TDRD9 RSPH10B2 DRP2 CELF3 CARD18 TMPRSS11D CHRNB3 NPPC LIPH ROBO4 FGF21 CYP3A7 HCRTR1 BTK SLC9C2 TRPV6 ABCG5 TNS4 ACVRL1 C8orf74 CCDC38 OC90 DLL4 GPR21
NPY5R CRB1 ADGRG4 UNC13C TOMM20L ATXN3 ADTRP ZNF560 CEP295NL SPOCD1 MISP LOC107986837 UNC93A ST6GALNAC2 MYH1 AHNAK2 CEACAM8 ANO4 LMNTD2 TMEM40 WNT16 TMOD3 ERVW-1 CCN3 C3orf85
ZNF606-AS1 LOC124906010 H3-7 CPHXL ODAPH ERFE ANKRD40CL FAM237B TSPAN8 ZNF705D DYNAP MAG TUBA3D PCDHB13 PRB2 SCRG1 ACTL10 CD300LD RLBP1 DPF3 CHPF2 GOLGA6L4 ULBP3 ZAR1L LRRC71
C6orf118 CREB3L3 SH3TC2 BHLHA9 OVOL3 IL4 CACNA1S RAET1E EMX2 APOH SLC22A24 LRRC15 PRAM1 NUTM2A CHIT1 CALR3 ZNF534 IL9R DEFB134 KCNJ15 APOL5 TPPP2 KCNH3 SYTL4 PCDH12
FNDC8 ABCG8 ZNF547 CXCR6 CRYBB3 ARR3 CLEC4C DQX1 CLEC4D MAB21L2 C2CD4D LMOD2 TEKT5 RAD21L1 RBMXL3 CLC ZSCAN4 LRRC38 CLCNKA CD226 CHST1 ZC2HC1B OR4E2 PFKFB1 POU4F3
ST8SIA4 HLA-DMB SAMD4B CNGB1 GPAT2 ANKFY1 SRD5A2 RIIAD1 ITGAD LVRN CCNI2 LOXL4 PSMA8 GDPD3 DLX1 PRSS33 ZIM2 PSG3 TTC36 PPP1R3A IFI35 CDCP2 SEL1L2 AOC1 ZNF396
GALNT9 NLRP3 TEX36 ATP2B2 LIMCH1 LGI2 ABI3 GPR143 PANK4 SAP25 PASK BSDC1 EBLN2 ABLIM3 CHST6 ANAPC16 MID2 DHRS12 CNIH4 RGS12 LRCH3 ZFAND4 RHD KSR2 CC2D2A
NIF3L1 DPAGT1 SLX4 CCDC6 AIRIM RNF34 TFAP4 H4C8 PMM1 LRRC7 NDUFS8 ENDOV PAWR ASIP SLC37A3 MGAT4C DDX39B DDI2 DEXI PTRH1 SAT2 SLC15A3 S100A6 HSP90B1 SCN9A
USHBP1 TMEM140 MROH1 SQLE BMPR1A NUCB2 TFCP2

Decreased expression (144):
ZNF443, LIAT1, OBI1, HACD4, HNRNPK, CDH10, PTGES, UNC80, HPCAL4, TIGD4, GDF15, OSBPL7, IQSEC3, MICALL2, PAOX, MUC6, THAP5, SLITRK3, ADH4, ACOT11, JCAD, RASSF2, ARC, RASSF5, LFNG,
ANKRD45, MALL, DYNLT2, PLEKHA2, ZNF768, MISFA, PGF, ZNF816, GNRHR, SULT1A3, ASMT, OR6A2, TTPA, MGARP, CACNB3, ACTG2, NWD1, BARX1, VSIG1, ASB2, PLCZ1, PHF13, GPR34, LAT, SMIM36,
LOC122539214, SPDYE16, SPDYE17, PI15, HTT, ELAVL3, TMEM229A, ZNF436, SLC35D3, OAS3, WSCD2, SCYL1, RPS21-DT, NWD2, RIPPLY2, BEAN1, ILDR2, ZCCHC12, CCDC175, CAGE1, KIF12, C2CD2L, ANXA9, REEP1, CD53,
ANKRD61, CYP2C18, GDPD5, ZNF879, SPON2, LYPD5, FAT2, ABCA2, RAMP1, NPY, INSL3, FAF1, HAPLN4, PTBP3, SEMA3F, KATNBL1, GON7, ANKRD33B, FBXW9, EEF2KMT, RPRML, BFSP1, GPRIN1, TM7SF3, LYRM1,
ANKAR, STX6, POU2F1, IGSF9, HCN3, ALG8, FZD3, C8orf88, CLDN19, NANOGP8, SNX22, OTOG, FYCO1, ZNF284, TRMT1L, ELMOD1, FHDC1, HAX1, AIDA, MYO5B, ZNF311, ST3GAL5, NTN4, SORBS1, SMIM29,
H3C7, EYA2, SLIRP, SQSTM1, MICALL1, FADS1, SIKE1, FBXO22, LSM7, INO80, SLC16A3, SPMIP4, NPIPB13, PRR5, SNX18, NBN, ZNF772, SH3RF2, LGR6
